Gene set: CPC003 PC3 24H-fluphenazine-n-2-chloroethane, dihydrochloride-10.0
Species: Homo sapiens
Database: Enrichr library LINCS L1000 Chem Pert
Set type: genes differentially expressed after treatment with a drug or compound
Resource: https://clue.io/

Up-regulated or higher (24):
ABHD6, ADCY2, ADH5, ANGPT2, APOBEC3A, ATP6V0C, CRBN, CTSL, CYP1A2, CYP2E1, DBP, GRID2, HDC, IGF1R, MAP2K2, MEIS3P1, MTMR7, NBR1, NCR3, PRY, RTN3, TM2D3, USP6NL, XK

Down-regulated or lower (24):
BMAL1, EEF1D, IFNA2, P4HA2, CALM1, APOC1, AKR1C1, CCDC40, ZNF91, CCDC25, ATG3, UTP25, ATXN7L1, PSMC6, OXCT1, MISP, ABHD2, ZSCAN18, CTNNA1, ANAPC5, MROH9, CLTB, CACNB2, COL8A1
